Set: Prestwick-864-3333
Species: Homo sapiens
Database: Harmonizome dataset CMAP Signatures of Differentially Expressed Genes for Small Molecules
Set type: small molecule perturbation
Association: gene-small molecule associations by differential expression of gene following small molecule perturbation
Measurement: gene expression by microarray

Increased expression (98):
ABCC2, ACRV1, AKAP6, AKT2, AKT3, ATP8A1, BACH1, C6, CES3, CFAP410, CLEC3B, CLSTN2, CNKSR2, CNTNAP2, COL11A2, COL1A1, COL21A1, CTSE, CYLC1, DCTN1, DEF6, DENND5B, DHRS7, DNAI2, DNAJC16,
DNPH1, DOCK6, DUSP10, EMC3, EXT1, FBXO21, FN1, FZR1, GK, GPC3, GRIA4, GRIK5, GSN, HDLBP, HIF3A, HR, HSPA6, IDS, IFNA10, IGHM, IL1B, IL23A, ITPR2, KCNG1, KCNK2,
KDM4B, KIF1C, KSR1, LAIR2, LDHB, LYL1, LYZL6, MAP1A, MBD2, MBNL2, MFAP5, MORC1, MST1L, NCAM1, NME5, NR4A1, OR3A3, OXCT2, PARD6B, PDE3B, PER1, PICK1, PLAC4, PLCL2, PRDM16,
RAB11FIP3, RRBP1, RUNX1, SCARF1, SLC17A2, SLC23A2, SLC35D1, SLC7A11, SPDEF, SYT2, TBXT, TFAP2B, TFG, TM4SF1, TRA, TRIM48, TRPM2, UCP1, UGT2B28, WDFY3, WDR55, ZC3H13, ZCCHC14

Decreased expression (98):
- WDR33 (WD repeat domain 33)
- CENPO (centromere protein O)
- ZNHIT2 (zinc finger HIT-type containing 2)
- HMGB3P1 (high mobility group box 3 pseudogene 1)
- NEAT1 (nuclear paraspeckle assembly transcript 1)
- PLD3 (phospholipase D family member 3)
- TIMM50 (translocase of inner mitochondrial membrane 50)
- EXO5 (exonuclease 5)
- FLJ22184
- CCNK (cyclin K)
- DCAF4 (DDB1 and CUL4 associated factor 4)
- DYRK3 (dual specificity tyrosine phosphorylation regulated kinase 3)
- AXIN1 (axin 1)
- MBTD1 (mbt domain containing 1)
- GTF2H3 (general transcription factor IIH subunit 3)
- KBTBD11 (kelch repeat and BTB domain containing 11)
- TH (tyrosine hydroxylase)
- TMEM120B (transmembrane protein 120B)
- JMJD4 (jumonji domain containing 4)
- TUT1 (terminal uridylyl transferase 1, U6 snRNA-specific)
- DOCK1 (dedicator of cytokinesis 1)
- NDUFAF7 (NADH:ubiquinone oxidoreductase complex assembly factor 7)
- CUZD1 (CUB and zona pellucida like domains 1)
- BAHCC1 (BAH domain and coiled-coil containing 1)
- TUBGCP5 (tubulin gamma complex component 5)
- HOXA4 (homeobox A4)
- MTCP1 (mature T cell proliferation 1)
- CYP4B1 (cytochrome P450 family 4 subfamily B member 1)
- FAM169A (family with sequence similarity 169 member A)
- DYSF (dysferlin)
- ALG12 (ALG12 alpha-1,6-mannosyltransferase)
- PHEX (phosphate regulating endopeptidase X-linked)
- ZNF16 (zinc finger protein 16)
- STAG3 (STAG3 cohesin complex component)
- OAS3 (2'-5'-oligoadenylate synthetase 3)
- VGF (VGF nerve growth factor inducible)
- RASSF8 (Ras association domain family member 8)
- USB1 (U6 snRNA biogenesis phosphodiesterase 1)
- PPP2R3B (protein phosphatase 2 regulatory subunit B''beta)
- TNFSF9 (TNF superfamily member 9)
- PLEKHA6 (pleckstrin homology domain containing A6)
- NT5DC3 (5'-nucleotidase domain containing 3)
- MRM1 (mitochondrial rRNA methyltransferase 1)
- UNC93B1 (unc-93B1 regulator of TLR signaling)
- ZNF669 (zinc finger protein 669)
- OSMR (oncostatin M receptor)
- PXN (paxillin)
- RNF208 (ring finger protein 208)
- BCAS1 (brain enriched myelin associated protein 1)
- RHPN1-AS1 (RHPN1 antisense RNA 1)
- GNAZ (G protein subunit alpha z)
- SIRT6 (sirtuin 6)
- FAAP24 (FA core complex associated protein 24)
- LRRC37A3 (leucine rich repeat containing 37 member A3)
- LYRM9 (LYR motif containing 9)
- ZNF721 (zinc finger protein 721)
- MAST3 (microtubule associated serine/threonine kinase 3)
- HDAC11 (histone deacetylase 11)
- GINS4 (GINS complex subunit 4)
- MUL1 (mitochondrial E3 ubiquitin protein ligase 1)
- GNG4 (G protein subunit gamma 4)
- ASPSCR1 (ASPSCR1 tether for SLC2A4, UBX domain containing)
- CDK18 (cyclin dependent kinase 18)
- NOD1 (nucleotide binding oligomerization domain containing 1)
- CLSPN (claspin)
- CACNA1H (calcium voltage-gated channel subunit alpha1 H)
- HERC6 (HECT and RLD domain containing E3 ubiquitin protein ligase family member 6)
- RGP1 (RGP1 partner of RAB6A GEF complex)
- DRC9 (dynein regulatory complex subunit 9)
- ERN2 (endoplasmic reticulum to nucleus signaling 2)
- WDR91 (WD repeat domain 91)
- STARD3 (StAR related lipid transfer domain containing 3)
- MYO1D (myosin ID)
- SUZ12P1 (SUZ12 pseudogene 1)
- ACTL8 (actin like 8)
- SYBU (syntabulin)
- MAP4K2 (mitogen-activated protein kinase kinase kinase kinase 2)
- GUSBP3 (GUSB pseudogene 3)
- RCOR3 (REST corepressor 3)
- RALGPS2 (Ral GEF with PH domain and SH3 binding motif 2)
- OR7E156P (olfactory receptor family 7 subfamily E member 156 pseudogene)
- CRELD1 (CRELD disulfide isomerase 1)
- EMSY (EMSY transcriptional repressor, BRCA2 interacting)
- PAIP2B (poly(A) binding protein interacting protein 2B)
- HLA-J (major histocompatibility complex, class I, J (pseudogene))
- PGPEP1 (pyroglutamyl-peptidase I)
- ZNF701 (zinc finger protein 701)
- HIVEP3 (HIVEP zinc finger 3)
- UBE2NL (ubiquitin conjugating enzyme E2 N like (gene/pseudogene))
- ANP32A-IT1 (ANP32A intronic transcript 1)
- SNAI2 (snail family transcriptional repressor 2)
- ETAA1 (ETAA1 activator of ATR kinase)
- CEP85 (centrosomal protein 85)
- BRD9 (bromodomain containing 9)
- DHX35 (DEAH-box helicase 35)
- F2R (coagulation factor II thrombin receptor)
- ZNF652 (zinc finger protein 652)
- TLR5 (toll like receptor 5)
